Organism: Homo sapiens
Source: Enrichr library Gene Perturbations from GEO
Set type: genes differentially expressed after knockdown, knockout, mutation or overexpression of the named gene
Resource: http://www.ncbi.nlm.nih.gov/geo/

Up-regulated or higher (327):
ABCA1, ACTG2, ADAM8, ADGRG1, AFAP1, AHR, AIM2, AKR1B1, ANO1, ANXA11, ANXA6, APOBEC3B, APOBEC3C, APOBEC3F, APOBEC3G, ARHGEF16, ARHGEF40, ARL6IP1, ARL6IP5, ARNT2, ASAP3, ASB2, B3GALT4, B3GNT3, B4GALT5,
BCL3, BDKRB1, BDKRB2, BHLHE41, BID, BMP4, BNIP3, BST2, BTN3A2, C1R, C1S, C3, CA9, CACNA2D3, CACNA2D4, CALHM2, CALHM3, CASP1, CAVIN3, CCDC3, CCNA1, CCNG2, CD14, CD34, CD58,
CD70, CD74, CD82, CD9, CDH11, CDKN2C, CDKN2D, CEBPD, CFB, CFH, CFP, CHRM3, CHST15, CKAP2L, CLDN7, CMKLR1, CNIH3, COL18A1, COL6A1, COL6A2, COL8A2, COX7B2, COXFA4L3, CPE, CRTAM,
CSF1R, CSF2, CSGALNACT1, CST6, CTDSP2, CTHRC1, CTNNBIP1, CTSB, CTSD, CTSF, CTSS, CXCL1, CXCL2, CXCL8, CYAT1, DDAH2, DDIT4, DDR1, DEPP1, DGAT2, DHRS3, DMBT1, DRC10, EFHD2, EHF,
EPN2, ETV1, F2RL1, FAM187A, FAM20C, FAM225B, FLJ45248, FMNL1, FPR1, FUCA1, GBP2, GGT5, GJB2, GNA15, GPER1, GPR68, GPX1, GSAP, HBP1, HCFC1R1, HLA-A, HLA-B, HLA-C, HLA-DMA, HLA-DMB,
HLA-DPA1, HLA-DPB1, HLA-DRA, HLA-DRB1, HLA-DRB3, HLA-DRB4, HLA-DRB5, HLA-F, HLA-G, HLA-H, HLA-J, HMGB3, HNMT, ICAM1, IER3, IER5L, IFI27, IFIT1, IFIT2, IFIT3, IFITM1, IFNGR1, IGFBP1, IGFBP4, IGFBP6,
IKBKE, IL11, IL17RC, IL1A, IL1B, IL6, IRF1, IRS1, ISG20, ISM1, ITGA1, ITGB4, KCNN4, KIF20A, KLF9, KLRC1, KLRC2, KLRC3, KLRC4, KRT7, KRT81, KRT83, KRT86, KYNU, LAMA5,
LAPTM5, LDHA, LEFTY1, LGALS1, LINC00261, LOC100505622, LOC100506100, LOC644189, LOXL2, LOXL4, LXN, LZTS1, MAGED4B, MARCKSL1, MED18, METRNL, MFAP2, MGAT4C, MILR1, MT1F, NANOS1, NDRG1, NECTIN2, NEURL1B, NFE2L3,
NFKBIA, NIM1K, NNMT, NOX5, NUF2, OASL, OSBPL5, OTUB2, P4HA1, PADI4, PAK6, PARD6B, PBX1, PBXIP1, PCBP3, PCSK9, PDE8B, PDGFRL, PDZK1IP1, PECAM1, PGF, PHLDA2, PHYHD1, PIMREG, PKP3,
PLAAT4, PLAC8, PLBD1, PLPP2, PLPP3, PLXNA1, PLXND1, PNRC1, PSMB10, PSMB9, PSME1, PTGES, PTPRJ, PTX3, RAB37, RAMP1, RASD1, RBKS, RELB, RHBDF2, RIGI, RIPK4, RNASE4, RNF182, ROBO4,
RPH3AL, RRAD, RTN2, RTP4, S100A2, S100A3, S100A4, SAA1, SAT1, SCG2, SEC14L2, SECTM1, SEMA6B, SERPINB1, SERTAD3, SH3BGRL, SH3TC2, SHISA3, SLC15A3, SLC16A3, SLC16A5, SLC39A10, SLC67A1-AS, SLCO4A1, SLIT2,
SMARCA1, SNED1, SOCS1, SOD3, SORBS2, SORCS2, SOX4, SPAG4, SPINT2, SPRY1, SREBF1, ST3GAL5, STK17A, STMN3, SUN2, SYNDIG1, TCEA2, TCEA3, TFPI, TGFA, TGFBI, TGM2, TIMP3, TLR3, TM4SF1,
TM4SF18, TMEM132A, TMEM161B-DT, TMEM163, TMEM71, TMT1A, TNFAIP2, TNFRSF21, TNFSF10, TNFSF4, TNIP1, TNNT1, TOX2, TPCN1, TRIB2, TSC22D1, TSPAN9, TTYH3, TYRP1, UBALD2, VCAM1, YPEL3, YPEL5, ZC3H12A, ZCCHC24,
ZG16B, ZNF137P

Down-regulated or lower (273):
CTH, EXOSC3, GEMIN5, CDCA7, CLTCL1, FTL, XIAP, SNHG1, UTP20, HERC2P2, IPO7, EBNA1BP2, SLC25A33, RRAGD, RPF2, FOS, TRMT1, SNHG21, GTF2H2C_2, CELF6, TAF1D, HHAT, OGFOD1, PURB, LOC399491,
HMOX1, RAD50, HOXB9, LOC148413, AMIGO2, WDR3, FANCA, ARRDC4, ZNF239, ATR, MT1X, IFRD1, TAF12, MRM1, PRRC2C, MT1A, SNHG7, DDX21, PCOLCE, ANKRD11, TXNRD1, NOP58, LOC100506191, SERPINE1, AKAP12,
OGA, CTPS1, SYDE2, MID2, TBC1D24, HBB, MAGEC1, GPATCH4, MAGEA1, UCA1, RRP12, MCOLN2, CCN2, CASP4, LARS1, MAK16, GLS, PROSER2, PDCD7, ZNF598, DRD5P2, MACF1, AHCTF1, DIAPH3, RBM28,
SNHG12, SRXN1, LRP8, ZNF692, SYBU, FTSJ3, CENPL, SNORD22, SRRM1, H4C11, HSP90AB3P, PLCXD1, CCT6A2P, LYSET, NOL8, PLK2, FAM169A, RGPD5, DEFB103B, PLAAT1, VKORC1L1, MARCHF4, MT1H, ESRP2, DTL,
PAK1IP1, BLM, NOC3L, CA14, LINC01106, ATP13A3, TRMT13, HOMER1, PACC1, MEST, ENTPD7, SDF2L1, IRAK1, TASOR2, SCG5, RRS1, PURA, LUC7L3, DUXAP8, TSLIG3A, DCAF16, SRSF11, AEN, ADTRP, CAD,
SSR3, RIOK1, E2F7, EIF3A, LIMA1, LCP1, F3, KRTAP2-3, PPRC1, FLVCR1, HSP90AB1, GFOD1, LHX4-AS1, NFAT5, PNISR, SETD6, TFCP2L1, SLC7A11, NOP16, CENATAC, GCN1, NTS, NR2C2, EML4, VPS13A,
PCK2, EDN1, LY96, ANKK1, LOC100506282, TMEM177, FKBP5, ODC1, ZNF800, DOCK9, POP7, CEBPG, H4C12, KIF3A, MYCBP2, ZNF727, GLA, POLR1B, ZRANB2, DDAH1, GARS1, SULF2, COMTD1, MT1B, RGL3,
RPL22L1, GCLC, APTR, HK2, ZSWIM6, ALDH3A1, POLR1G, GTF2H2C, RSRP1, NOLC1, UBAP2, EGFR, SPINK1, PABPC1, AFG3L1P, KBTBD11, COA7, MALAT1, NKTR, GSR, ASNS, EGR1, TLE1, BCS1L, IQCB1,
CEMP1, KRT34, EID3, IER2, MET, TRIB3, HSPH1, NDUFAF4, GADD45B, HSPD1, HSPA8, EIF3G, H4C3, ZNF280C, IL6R, UBE2G2, MAT2A, MAGEC2, ZFP69B, HSP90AA1, PABPC1L, CCNE1, GABPB1-AS1, SAMD5, MGST1,
SNORA70, ZNF789, CDV3, CCDC93, SNHG15, NUCLEOLIN, OGT, CHORDC1, SEL1L3, GADD45A, PLD6, ZFC3H1, NIP7, EPRS1, LRRC58, ARID3B, MIR503HG, NAV3, DNAJC2, PNP, ZDHHC11, MRPS25, NMRAL2P, ANKRD36BP2, NEAT1,
ARMC9, RANBP2, AKR1B10, CEP290, H1-4, ENC1, CCN1, SELENOP, ANKRD1, SMC6, BEX2, HKDC1, SREK1, SESN2, PSAT1, DGCR8, ADAMTS1, MTDH, NPIPB5, NOPCHAP1, ABHD5, LOC202025, MT1M

Gene set: MTDH DEPLETION human GSE9187 sample 125
Study: GSE9187
